Organism: Homo sapiens
Source: Enrichr library Sciplex Drug Perturbation Signatures 2025
Set type: genes differentially expressed after treatment with a drug or compound
Resource: https://jaspar.elixir.no/

Up-regulated or higher (499):
ZNF248 RHOQ SLC12A2 NHSL1 PCDHB16 CD81 CSPP1 CENPE TNFRSF1A ALDH3A1 CEMIP2 KPNA6 PARD6B KRT8 RECQL MAST2 ATP1B1 SLC35F5 HEATR1 MANBA HINT1 SH3KBP1 BCAR3 RTN4 COP1
DAND5 KMT2C DLG1 CHAF1A ATP5F1B PHACTR4 AKR1B10 ERC1 UBL4A PALS1 AP1G1 HACD3 MCM10 SETBP1 CALM1 IL13RA1 NUP62 RPS2 KRT19 ZBTB38 CDC42BPA NR6A1 MLLT10 CXXC1 TOP6BL
PDIA4 NRIP1 OPN3 KNTC1 XRCC5 TUBGCP3 COPB1 PHTF2 NDUFAF2 ACTN4 MTRFR MPG HSPA4 CYP2S1 LBR IFT81 RABGAP1 RFX3 PLCH1 ZC3H18 MYO10 VKORC1L1 VMP1 TCF7L2 HP1BP3
SLC7A7 TBC1D4 RBMX SUCLA2 GOSR1 STXBP1 SIPA1L3 NR2C2 RAD51B ATP2B1 CYP24A1 ALPK1 SETX ANP32B FBXO28 PNISR MB21D2 CLTC SMYD4 CHORDC1 SEPTIN11 SLC38A10 ACSL3 SNF8 RPL38
PPP2R1B CAMK2D NFIA IGF2BP3 NAMPT MYO1B KRT7 NXPE3 FBXO22 PRKDC AFTPH RESF1 TOP2A ASPH RPS11 HSP90B1 SLC31A1 RETREG3 CCDC14 PACC1 CENPF AP2A1 CENPK RNF149 SPECC1
UBE2R2 SPG7 TMSB10 PRKAR2A SLC25A3 FXYD5 VIRMA PPP6R3 DHX15 ANXA2 SDHB ENO1 ADAM17 MRPS27 PHF19 CASP8AP2 ABCC1 CENPP FBXO36 UBE2L3 DNM1 KPNA2 MPDU1 RRBP1 DTD1
TDRP OGDH NAA20 IRF3 CCT7 PKM NUP155 RAB6A TRNP1 PON3 POLR2L BRD4 GCLM PARP1 ZNF680 ECI1 OAS1 SNX6 MMS22L VCP JARID2 KIF1B KTN1 PHAX TKT
CEP112 ARID1B APLP1 FOXK1 MTDH CEP350 FADS2 ZNF638 ATG7 REXO2 INHBB GNA12 CPAP LOC112694756 RAB3GAP2 ASPM PLPP1 EDN1 NGLY1 MAPK14 HSDL2 LIMCH1 SFT2D2 PSMD1 MEGF9
WDSUB1 SAPCD2 CERS6 PDE4D CLASP1 KIF4A RPLP2 SLC47A1 CDC42SE2 DTX2 RBM47 DENND5B CKAP2 CLNS1A TMEM87B PRRC2B SRGAP2 HIPK3 PTPN4 SERF2 FTL AP1S3 CDK8 RDX RACK1
RABGAP1L MAP4K5 RPL32 PDE3A CSE1L RPS19 RPS3 MGST1 IGF2R EP400 SUZ12 PUM2 SARS2 RSRC1 PCM1 FAM177A1 FILIP1 MYO1E CHLSN MRTFA LUC7L PANK3 SRPK2 TANGO6 MLLT3
BDP1 KRT81 CELSR1 PTGES2 SEC11A ANXA1 TMTC3 PELP1 TMEM33 GTF3C4 MCPH1 PIK3C2B RUSC2 RPL10A KIF14 SSR2 TPI1 SPTBN1 TRIM56 RPL5 CHD8 MRPL12 MAML3 TGIF1 MKI67
GINS4 GSTP1 HMBOX1 NPAS2 RAB14 LAMP1 AKR1C1 CTSC PCYT1A TEAD1 GCNT2 CPNE4 CLINT1 KPNB1 BUB1 EHD1 MCM6 HJURP USP15 NALF1 PNO1 TMEM260 ATE1 FRMD5 SYNGR2
YWHAB TAOK3 SETDB1 DIAPH1 CLIP1 NR2F2 ZMYND11 AKR1C3 HSPBAP1 ARL2 HNRNPU B4GALT5 ZDHHC9 TPST1 PHGDH OXNAD1 HMG20A MESD NUDT5 CUEDC1 MCM7 BTBD7 ZNF592 ATAD2 LARP1
ZNF609 NUDC SFPQ ZNF518A ROBO1 STYXL1 RUNDC1 NPEPPS TBC1D5 ADGRG6 PIGN HERC2 PIP5K1A RPRD1A NRCAM GNPDA1 KIF2A KRT18 NME1 RMP64 HECTD4 FGFR1 ALDH1A1 SOAT1 UHRF2
CEACAM6 UGDH WASL CLN6 DNAAF5 BAZ1B MAP3K5 CEMIP GTF3C1 AFG3L2 MELK WDR62 IKBIP SMG9 NRP1 RAB10 MSH3 PSME3IP1 ALDH3A2 USP40 UROS GPD2 ENTPD4 RAPGEF1 CD151
AHNAK2 MICU1 WWTR1 TRMT61B ZSWIM6 UBLCP1 SIN3A NUP58 PRR12 GFOD2 HAUS6 GAPDH S100A4 ASTN2 KIF21A MAD1L1 TM4SF20 NRF1 MAPKAP1 LRP8 TDRD3 ITGA6 RABEPK METTL8 TNS3
ELOVL6 GTF3C2 ZNF195 NFIB PPP2R5E MAP3K13 EIF4G1 SEC61A1 ZC3H13 CHD1 FBXO17 REPS1 AURKA CHN1 EPB41 KIF3C MACF1 EXOC6B RCOR1 ERP44 DTL ARPC3 GYS1 SKAP2 CDCA5
CYRIB EMSY EZH2 PEF1 FANCC CDC42BPB HNRNPA2B1 FBXO46 GTF2H3 SHC1 RPL31 NSFL1C TMX2 AGO3 TMPO MAP7 COX8A DHDDS PIBF1 ECT2 SCD P3H2 PLSCR1 LRP11 ATG13
AKR1C2 ATXN7L1 PTMA ATP1B3 PCNX1 PFN1 RFFL BRCA1 AGFG1 CHD3 FLAD1 ACOT7 SEPTIN7 OSMR S100A10 BIRC5 PRPF40A ABTB2 MRPS34 CHURC1-FNTB TPX2 PMEPA1 BMP2K ANAPC5 BSG
FLNB MEIS2 STRBP TUBA1B CCDC88A RBBP8 PTPRM BCL11B HMGB1 UBE2V2 HUWE1 ZBTB7A ATAD5 PRKCQ SLC3A2 PHF14 VPS36 VPS53 RAPH1 TOP1 IRS1 GPX2 CPT1A RANBP2

Down-regulated or lower (500):
ABCC2, ABCC3, ABCC4, ABHD12, ABHD3, ACACA, ACBD3, ACOT9, ACTR3, ADCY9, AFF4, AGAP1, AGPAT3, AGTPBP1, AHI1, AKAP13, AKAP9, ALDH3B1, AMBRA1, AMIGO2, ANK3, ANKRD27, ANKRD28, AOPEP, AP2A2,
AP2B1, API5, APLP2, APP, ARF1, ARF4, ARHGAP12, ARHGAP26, ARHGAP5, ARHGEF28, ARID1A, ARID4B, ARL15, ARRB1, ASCC3, ASPHD1, ATOSA, ATP6V0A1, ATP8B1, ATP9B, ATRN, ATRX, ATXN1, ATXN2, ATXN3,
AVPI1, AZIN1, B4GALT1, BAZ2B, BCAS1, BCAS3, BCL2L1, BICC1, BIN3, BLVRB, BMPR1B, BMPR2, BPTF, BRAF, BRIP1, CA12, CABIN1, CACNA1D, CACNA2D1, CALU, CAPN2, CAPN7, CCDC80, CD44, CDK19,
CEACAM19, CHPT1, CLCN3, CLDN2, CLSTN1, CLU, CMSS1, CNTNAP3B, COG5, COL4A5, COL5A2, CP, CPLANE1, CPLX2, CPM, CREM, CRIM1, CSGALNACT1, CTPS1, CTSB, CTSD, CUL5, CYSTM1, DCBLD2, DENND1A,
DENND4A, DHTKD1, DNAAF9, DNAJA1, DNAJB14, DNAJC7, DNM1L, DNM2, DOCK5, DOCK9, DSTN, ECHDC1, ECHDC2, ECPAS, EDF1, EEF2K, EFNA5, EFTUD2, EHBP1, EIF2AK2, ELMO1, EPB41L1, EPS8, ERBIN, ERC2,
ERCC6L2, ERN1, ESYT2, EVI5, EXD3, EYA4, FA2H, FAM13B, FAM20B, FAM222B, FARS2, FAT1, FBXO11, FCGBP, FGA, FGB, FGG, FHIT, FHL2, FLNA, FN1, FNBP1, FNDC3B, FOSL1, FOSL2,
FOXP1, FRMD3, FSTL4, FTO, FYCO1, GANAB, GAREM1, GARRE1, GBE1, GLIS3, GLYR1, GMDS, GNAQ, GNG12, GOLGB1, GOLPH3L, GPATCH2L, GPCPD1, GPRC5A, GRN, GTF2IRD1, H3-3B, HBP1, HDAC8, HLA-E,
HMGCS1, HNRNPUL1, HSD17B11, HSD17B14, HSPA9, IARS1, IGF1R, IGFBP4, IGSF1, IL15, IL18, IL6ST, IMMP2L, INPP4B, IPO9, IREB2, ITFG2, ITGA3, ITGB1, ITGB5, ITSN2, KATNBL1, KCMF1, KCNT2, KDM4C,
KDM6A, KIAA1958, KIDINS220, KIF18B, KIFC3, KLF7, KLHL5, KMT5B, KRIT1, LAMB1, LARP4B, LDHB, LIMA1, LINGO2, LITAF, LMNA, LPAR1, LPGAT1, LRMDA, LRRFIP1, LSM14A, LYN, MACROD2, MAN2C1, MAP3K20,
MAPK6, MAPK8, MBNL1, MCU, MDM2, MDN1, MED13, MED13L, MEF2A, METTL15, METTL16, MGLL, MICU2, MKLN1, MLPH, MTR, MTUS1, MUC5AC, MUC5B, MVP, MYO1D, MYOF, N4BP2L2, NBEA, NCKAP1,
NCKAP5, NCOA1, NECTIN2, NEDD4, NEDD9, NEO1, NF1, NFAT5, NKAIN3, NONO, NOP58, NQO1, NR1D2, NR3C1, NR4A1, NRG1, NRSN2, NTRK3, NUCKS1, NUFIP2, NVL, OGA, OPHN1, OSBPL8, OSTM1,
P4HB, PABPC1, PAN3, PAPPA, PAPSS2, PARD3, PARD3B, PATJ, PCED1B, PCMTD1, PCNX2, PCNX4, PDE10A, PDIA6, PDLIM1, PDLIM5, PDXK, PEBP1, PER2, PEX14, PHC3, PHKB, PIK3CB, PIN4, PITPNA,
PKD1L2, PKN2, PKP2, PLAUR, PLCB4, PLEKHA7, PLEKHG2, PMM2, PNPT1, POLA1, POLR2A, POTEF, PPARA, PPM1B, PPM1H, PPP1CB, PPP1R9A, PPP2CB, PPP2R5C, PPP3CA, PPP4R3A, PPP4R3B, PRKCA, PRKCE, PRKCSH,
PRKD3, PROC, PRPF8, PSEN1, PSME4, PTAR1, PTGR1, PTK2, PTPN12, PTPRF, PTPRG, R3HDM1, RAB1A, RABEP1, RARRES1, RBFOX2, RBM33, RBM39, RBM6, RHOA, RHOBTB1, RHPN2, RIN2, RIOK3, RNASE1,
RNASE3, RNF115, RNF19A, RNF213, RPL13A, RPL19, RPL23, RPL27A, RPL30, RPL37A, RPL8, RPLP1, RPRD2, RPS16, RPS17, RPS27, RPS6KB1, RPS9, RRP12, RTN3, SCAF11, SCMH1, SEC23A, SEMA4B, SEPTIN6,
SEPTIN9, SERINC5, SERP1, SERPINE1, SET, SGMS1, SH3RF1, SHANK2, SHTN1, SIL1, SLC12A6, SLC20A2, SLC25A13, SLC25A16, SLC25A17, SLC25A21, SLC25A26, SLC38A2, SLC9A2, SLMAP, SMAD2, SMC5, SMOC1, SMURF2, SMYD3,
SNAP25, SNX4, SOCS6, SPAG9, SPIDR, SPPL2A, SPSB1, SQSTM1, SRGAP1, SRSF7, ST8SIA4, STAT3, STAT5B, STAU2, STK38, STOX2, STXBP5, SUSD1, SVIL, TACC1, TAF15, TAF3, TALDO1, TAOK1, TARS1,
TASOR, TBC1D22A, TBC1D8, TC2N, TCF12, TENT4B, TET3, TFCP2, TFPI, TGFBR2, THSD4, THSD7A, TIAL1, TIMM23, TIMP2, TM4SF4, TMED9, TMEM165, TMEM245, TMEM87A, TMOD3, TMTC2, TNPO1, TNRC18, TNRC6B,
TP63, TPD52L1, TPM2, TPM4, TPR, TRA2A, TRAPPC12, TRIM14, TRIO, TRPM7, TTC1, TTC28, TTC7A, TXNRD1, UACA, UBAP2, UBASH3B, UBE2D3, UBE2H, UBE2K, UBR1, UNK, UQCRH, USP34, USP49,
USP9X, VASP, VGLL4, VIM, VPS13C, VPS35L, WASF2, WDFY3, WDPCP, WDR26, WDR35, WDR70, WWC1, WWOX, YWHAG, YWHAQ, ZBTB20, ZBTB4, ZCCHC14, ZCCHC7, ZFR, ZKSCAN1, ZMYM2, ZNF254, ZNF786

Set: A549 KI16425 10UM 24H
